Organism: Mus musculus
Source: Enrichr library Gene Perturbations from GEO
Set type: genes differentially expressed after knockdown, knockout, mutation or overexpression of the named gene
Resource: http://www.ncbi.nlm.nih.gov/geo/

Up-regulated or higher (257):
Rpl14, Marcks, B230219D22Rik, Ccdc88a, Park7, Llgl1, Rpl36a, Fgfr2, Rps6-ps4, Eef1a1, Rsrp1, Usp34, Tuba1a, Pcna, Tcf12, Gm2897, Srsf7, Rpl15, Khdrbs1, Tuba1b, Rps14, Gm13363, Smarcc1, Rpl10a, Rab18,
Kxd1, Rpl5, Macroh2a1, Snrpe, Rps26, Vim, Tmsb10, Col1a2, Nsdhl, Wdr6, Bex2, Vdac3, Gm10268, Elp1, Psme4, Map4k3, Sf3b1, LOC100505088, Sox11, Gm14419, Kcnk2, Epyc, Clptm1l, Tmsb4x, Eif3h,
Vcl, Zfand5, Fscn1, Selenow, Rps11, Irx3, Ndufa7, Arhgdib, Idh1, Bmp4, Ddx3x, Ppp2ca, Tpm4, Tcp1, Frmd6, Rab9, Cdc5l, Smu1, Nedd4, Hdac3, Fos, Snrpn, Gm2710, Rpl7a, Rps15,
Eef1g, Csnk1e, Psmb6, Ndufs5, Srsf6, H2ac23, Laptm4a, Mdk, Pdcd4, Malat1, Tmem242, Ptn, Srp68, Atp5f1b, Rspo2, Stx12, H3f3a, Rpl4, Actg1, Irs1, Grb10, Capn6, Cct8, Dmac1, Myl6,
Igf2, Tnc, Cct2, Rab5a, Hmgn2-ps1, Gm10335, Anapc5, Gm16374, Mab21l2, Actb, Ndufv1, Gm3373, Egr1, Gas5, Cstb, Mbnl1, Prdx5, Ppib, Capn7, Rpl10, Rpl12, Clk1, Igfbp5, Dnajc7, Vamp3,
Clptm1, Rpl23, Rps20, Marchf7, Prpf8, Eif3k, Ubr5, Sulf2, Trps1, Meis2, GM19420, Npc2, H2az2, Polr2b, Nono, Arl5a, Trp53bp1, S100a11, Lum, Hnrnpu, Cmpk1, Col5a2, Ccnl2, Ppia, Tcl1b3,
Caml, Srsf5, Efnb2, Ubc, Ctnna1, 6720475J19Rik, Rpl22l1, Spg21, Msantd4, Paip2, Vdac1, Hmgcs1, Acat2, Ik, Gm4076, Zfp36l1, Fus, Klhl9, Lgals1, Rcn1, LOC100505062, Ptprd, Col3a1, Eif4h, H2ax,
Crip1, 4833420G17Rik, Lix1, LOC100503721, Morf4l2, Gm8225, Dhx30, Nnt, Ero1a, Gm16409, Cdk2ap1, Peg3, Rpl13a, Cdh11, Tra2b, Dact1, Twist1, Tcf25, Rpl39, Rai14, Laptm4b, Hnrnpa2b1, Dcn, Mdh1, Rps4x,
6820431F20Rik, 2700079J08Rik, Eif4a2, Ndufa13, Morf4l1-ps1, Dynlt1a, Oga, Nup88, Ndufv3, Cox4i1, Hsp90ab1, Tubb2a-ps2, Zfp207, Rpl35a, Ddx3y, Wsb1, Ctnnb1, Cenpq, Ccnl1, Flna, Gpc3, Nrep, Phldb2, Smarca1, Chchd2,
Nr2f1, Vps4b, Hnrnph1, Rpl37a, Tubb5, Pam, Trim28, Postn, Rpl7, Rpl17-ps10, Cald1, Bex1, Krt14, Rpl13, Nckap1, Hpf1, Slc38a2, Kctd12, Ubb-ps, Stmn1, Rps3, Stmn2, Ddah2, Tenm3, Rps28,
Psmb7, Mtch1, Rps2, Rps23, Fau, Pdap1, H3f3b

Down-regulated or lower (343):
Rab11b, Cdk2, Hnrnpd, Paip1, Polr1d, Ndufa3, Rps5, Taf9-ps, Gm12191, Apcdd1, Ppp1cc, Mccc1, Dhx9, Ca2, Kpna2, Ndufs7, Ndufb8, Igfbp3, P4hb, Atp1b3, Dhx15, Rab5if, Uqcrb, Wnt5a, Crabp1,
Hmga2, Ftl1, Pdia6, Maged2, Rbmxl1, Gjc1, Gpx4, Hspa5, Rpl21, Ccna2, Gm5643, H3f5, Cox5b, Srsf9, Pbdc1, Hbb-y, Rpl19, Hspa8, Echs1, Srp14, Dap, Rpl26, Snx17, Btg1, Arl3,
Hbb-bh1, Srm, Cd24a, Prdm1, Ywhah, Rps7, Emg1, Igfbp4, Atp5f1e, Cks2, Pisd, Hp1bp3, Hmgb1, Gpx1, Eef1b2, Ube2e1, Slc25a5, Mob4, Ppp1ca, Ssrp1, Atp5mc3, Gng5, Rpl3, Calm2, Rpl22,
Cenpa, Ybx1, Ahcy, Col26a1, Atp5f1c, Snrpa1, Snu13, Hmga1b, Kif22, Cct5, Efemp1, Zfp386, Coxfa4, Prdx1, Rpl23a, Calr, Rps24, Higd2a, Rps3a1, Rpl8, Myl12a, Rheb, Psmc5, Tpi1, Id3,
Tmem165, Eif4e, Akr1b1, Pclaf, Slc25a3, Rplp1, Aurkaip1, Ube2g1, Pet100, Tbcb, Rpl37rt, Cct6a, Ccnd1, Hba-x, Rpl14-ps1, Dusp6, Hsp90b1, Cdc42ep4, Rps16-ps2, Rpl27, Cnih1, Rpl17-ps9, Elof1, Uba2, Shcbp1,
Gm13430, Actr2, Impdh2, Ndufb4, Sdhb, Cox7a2, Cd81, Psmd2, Ctbp1, Rpsa, Gm5805, Snrpd2, Cox5a, Hnrnpk, Plpp3, Sh3bgrl, Itm2a, Polr2l, Cyc1, Atp5pf, Hnrnpa3, Plrg1, Pmp22, Phgdh, Bud31,
Tkt, Hdac1, Cxcl14, Ube2c, Rab8a, Hnrnpc, Penk, Gm19579, Picalm, Egfl6, Bsg, Ddit4, Psmc4, Ppa1, Ptges3, Psmb5, Polr2k, Alyref, Ran, Rab1b, Sdc1, Ranbp1, Xpnpep1, Igfbp2, Lamtor1,
Mesd, Ciao2a, Zfp503, Glyr1, Phpt1, Gm5526, Vcp, Pabpc1, Rpl41, Hells, Atp5mj, AI506816, Lrrn1, Rpl6, Nme2, Cnbp, Fabp5, Trim59, Nutf2-ps1, Abracl, Eef2, Pfdn1, Eno1b, Ctps1, Rnf26,
Ppp4c, Btf3, Tmbim6, Myl9, Ndufc2, Gm12508, Ndufs3, Eif3b, Hnrnpa1, Crabp2, Tma7, Hspd1, Cdk1, Ifitm2, Uqcrc1, Rps21, Scand1, Cfl1, Tsc22d1, Rps27a, Gm11847, Mrpl4, Basp1, Hba-a1, Eif4a3,
Cetn3, Ghitm, Rpl36, Marcksl1, Cox6b1, Dynll1, GM3601, Atp5me, Cltc, Anxa5, LOC100504949, Pkm, Hsd3b6, Rpl31-ps12, BC094435, Sec61g, Oaz1, Eif2s2, Psmb3, Twist2, Copa, Myg1, Atp5mf, Nts, Eif4g2,
Nudt21, Gas1, Tbca, Snrpb, Nap1l1, Pdcd5, Mettl9, Tceal9, Hmgb2, Psma3, Eif3f, Pgrmc1, Zfp521, Arf1, Sox18, Bccip, Nme1, Prdx2, Rnf145, Nnat, Anxa2, Ppid, Selenoh, Ndufb5, H2bc22,
Tk1, Hspe1, Ei24, Atp5mk, Phb2, Clns1a, Morf4l1, Arl6ip1, Ldha, Tnfaip6, Gapdh, Eif2s3x, Rdm1, Pbk, Mif, Birc5, Ddx39b, Rps12, Cyrib, Dek, Naa38, Micos10, Rhob, Hnrnpm, Ezh2,
Serpinh1, Rpl38, Rpl11, Cox6a1, Cap1, Prmt1, Nuf2, Lsm3, Gm3150, Sostdc1, Mrpl16, Eif5a, Rack1, Gm6788, Rps27l, Rps9, Zranb2, Wif1, Ndufv2, Bub1b, Nedd8, Dstn, Rpl35, Nhp2, Rps6-ps2,
Sumo2, Pls3, Rpl36al, Fstl1, Hbb-b1, Oaz1-ps, Rps15a, Id1, Matr3, Cpe, Atp5pd, Akr1a1, Atp5po, Rpl28, Nt5dc2, Osr1, Anp32b, Pebp1

Gene set: Trps1 Mutation mouse GSE33766 sample 621
Study: GSE33766
